Set: Prestwick-1080-4532
Species: Homo sapiens
Database: Harmonizome dataset CMAP Signatures of Differentially Expressed Genes for Small Molecules
Set type: small molecule perturbation
Association: gene-small molecule associations by differential expression of gene following small molecule perturbation
Measurement: gene expression by microarray

Increased expression (99):
ACHE ACRV1 ADTRP AKT3 ATP7A ATPAF2 CACNG4 CCDC170 CCDC71 CEACAM1 CEP162 CFAP410 CHI3L2 CLDN1 CORO7 CX3CR1 CXCR2 CYP2D6 CYTH4 DMP1 DNAI4 DNAJB12 ELSPBP1 FAM234B FASTKD2
FBXL18 FBXW4P1 FGF5 FLT1 FRS3 GMPR GPR6 GSK3A H3C11 HNF4A HPCAL4 HROB IFNA14 IGHG1 IGKC IL9R INPP4A IQCK KCNC1 KERA KIF5C KRT32 LDB3 LINC03124 LLPH
MAP4K1 MAPK8IP1 MEF2D MRPL41 NDUFB7 NPFF PDCD2 PDE2A PDGFA PDGFB PLCH1 PLK4 PMFBP1 POM121L2 POMT2 PRB4 PRO2964 PRUNE2 RCE1 RGS9 RHEB RNF43 RO60 RRAGD SARM1
SCGB2A1 SCN1B SCN2A SCN3B SLC12A5 SLC19A1 SNN STRN STS TAS2R1 TBC1D9 TLN2 TM2D1 TM4SF1 TNIK TRIM29 TTC38 TUBA4B UGT2B15 VAMP1 ZIC3 ZNF268 ZNF492 ZNF507

Decreased expression (98):
ACAD10 ADCY6 AFAP1 AHDC1 ANP32A-IT1 BCORL1 BTF3P12 C1orf115 C1QTNF1 CCT6B CDH7 CHRNB1 CORO1A CRELD1 CWF19L1 DDX31 DENND2B DNAL4 DYNC1I1 EGR2 EN2 ERMP1 ERN2 EVL FAM186A
FBXL7 FBXW7 GLS2 GMEB1 GPR39 GTF2A1 H2BC17 HDAC5 HELZ HYAL3 IL17RA IL4R INF2 IPPK ITPKA JHY KLF3 KMT5A KRT6A LAMB2 LOC390998 LOC729164 MAP3K6 MBTPS2 MCC
MFSD12 MRPL28 MUM1 MVP MX1 MXD3 MYO1D NBEAL2 NDRG4 NEAT1 NR1H3 NXPH4 PACS1 PAIP2B PAQR6 PARP3 PDE6C PELP1 PHC1 PHKG2 PLEKHF1 PLEKHO1 POLM PPP2R3B PPP3R1
PRB3 PRSS53 RAD54L2 SCGB2A2 SELENOP SERGEF SH2D2A SLC16A10 SLC26A6 SLC5A2 SYNE3 TAGLN TBC1D12 TBC1D8B TBXAS1 TEP1 TUT1 USP19 USP20 ZNF276 ZNF442 ZNF510 ZNF768
